# CPD001 MCF7 6H-quinacrine dihydrochloride dihydrate-10.0

Organism: Homo sapiens
Source: Enrichr library LINCS L1000 Chem Pert
Set type: genes differentially expressed after treatment with a drug or compound
Resource: https://clue.io/

Up-regulated or higher (54):
RAB3GAP2, PATJ, ATXN10, ID4, LHCGR, EIF2S1, ESR1, MVB12B, KRT5, PIN1P1, RBM42, IL16, IGKC, PPIA, NOX5, TCF12, ARHGAP19, TMEM161A, PTMA, NRXN3, NEU2, CYP1A2, ARHGAP26, APOBEC3A, HBB,
KCND3, GNS, ABCA1, CFH, LOX, CALU, PPFIBP2, SRCAP, OGT, CYTH1, PNLIPRP2, H2BC8, TGFBR2, LAMP2, NOX4, IFNA16, ADCYAP1, NPAS2, KCNMA1, ETV2, SH3BP5, APOBEC3B, LOC145678, ITGBL1, MAT2A,
KIF15, KCNJ12, POU3F2, KCTD14

Down-regulated or lower (68):
- CD6 (CD6 molecule)
- RETREG2 (reticulophagy regulator family member 2)
- GDNF (glial cell derived neurotrophic factor)
- ACTN2 (actinin alpha 2)
- MNAT1 (MNAT1 component of CDK activating kinase)
- CCDC81 (coiled-coil domain containing 81)
- METRN (meteorin, glial cell differentiation regulator)
- ALDH3B1 (aldehyde dehydrogenase 3 family member B1)
- GRB10 (growth factor receptor bound protein 10)
- NUSAP1 (nucleolar and spindle associated protein 1)
- ELK4 (ETS transcription factor ELK4)
- STAT5B (signal transducer and activator of transcription 5B)
- ATP9A (ATPase phospholipid transporting 9A)
- ENPP1 (ectonucleotide pyrophosphatase/phosphodiesterase 1)
- JADE2 (jade family PHD finger 2)
- PGRMC1 (progesterone receptor membrane component 1)
- DENR (density regulated re-initiation and release factor)
- DSP (desmoplakin)
- BLK (BLK proto-oncogene, Src family tyrosine kinase)
- ABHD2 (abhydrolase domain containing 2, acylglycerol lipase)
- AGK (acylglycerol kinase)
- FGFR2 (fibroblast growth factor receptor 2)
- BABAM2 (BRISC and BRCA1 A complex member 2)
- GAPDH (glyceraldehyde-3-phosphate dehydrogenase)
- ELAVL1 (ELAV like RNA binding protein 1)
- GPR37L1 (G protein-coupled receptor 37 like 1)
- RXYLT1 (ribitol xylosyltransferase 1)
- ETV4 (ETS variant transcription factor 4)
- HLA-DMA (major histocompatibility complex, class II, DM alpha)
- EML3 (EMAP like 3)
- DAXX (death domain associated protein)
- ZNF586 (zinc finger protein 586)
- ATP2C1 (ATPase secretory pathway Ca2+ transporting 1)
- ARRB2 (arrestin beta 2)
- CCDC40 (coiled-coil domain 40 molecular ruler complex subunit)
- SATB1 (SATB homeobox 1)
- GPRC5B (G protein-coupled receptor class C group 5 member B)
- CDC14B (cell division cycle 14B)
- FBRS (fibrosin)
- DDO (D-aspartate oxidase)
- UTP25 (UTP25 small subunit processome component)
- BECN1 (beclin 1)
- DKC1 (dyskerin pseudouridine synthase 1)
- AASDHPPT (aminoadipate-semialdehyde dehydrogenase-phosphopantetheinyl transferase)
- CHD3 (chromodomain helicase DNA binding protein 3)
- ATP6V1D (ATPase H+ transporting V1 subunit D)
- GPR161 (G protein-coupled receptor 161)
- ANPEP (alanyl aminopeptidase, membrane)
- MELK (maternal embryonic leucine zipper kinase)
- TFDP1 (transcription factor Dp-1)
- PYGL (glycogen phosphorylase L)
- CD7 (CD7 molecule)
- DSCR4 (Down syndrome critical region 4)
- CREBBP (CREB binding lysine acetyltransferase)
- CDK9 (cyclin dependent kinase 9)
- CENPC (centromere protein C)
- HSPH1 (heat shock protein family H (Hsp110) member 1)
- DCP1A (decapping mRNA 1A)
- GNPDA1 (glucosamine-6-phosphate deaminase 1)
- CELA2B (chymotrypsin like elastase 2B)
- FKBP4 (FKBP prolyl isomerase 4)
- SMNDC1 (survival motor neuron domain containing 1)
- CCDC33 (coiled-coil domain containing 33)
- DBR1 (debranching RNA lariats 1)
- IGHM (immunoglobulin heavy constant mu)
- CD33 (CD33 molecule)
- CASP10 (caspase 10)
- HNRNPH2 (heterogeneous nuclear ribonucleoprotein H2)
